Organism: Homo sapiens
Source: Enrichr library LINCS L1000 Chem Pert
Set type: genes differentially expressed after treatment with a drug or compound
Resource: https://clue.io/

Up-regulated or higher (33):
- ATP2B2 (ATPase plasma membrane Ca2+ transporting 2)
- BMP15 (bone morphogenetic protein 15)
- CDK10 (cyclin dependent kinase 10)
- RENBP (renin binding protein)
- BFSP2 (beaded filament structural protein 2)
- ATP5MJ (ATP synthase membrane subunit j)
- IFNA2 (interferon alpha 2)
- LILRB3 (leukocyte immunoglobulin like receptor B3)
- CYLD (CYLD lysine 63 deubiquitinase)
- GTF2E2 (general transcription factor IIE subunit 2)
- ABHD2 (abhydrolase domain containing 2, acylglycerol lipase)
- CLDN7 (claudin 7)
- NOS3 (nitric oxide synthase 3)
- APOE (apolipoprotein E)
- CNPPD1 (cyclin Pas1/PHO80 domain containing 1)
- KCNH6 (potassium voltage-gated channel subfamily H member 6)
- ETF1 (eukaryotic translation termination factor 1)
- RC3H2 (ring finger and CCCH-type domains 2)
- PTPRF (protein tyrosine phosphatase receptor type F)
- AP2B1 (adaptor related protein complex 2 subunit beta 1)
- AP2S1 (adaptor related protein complex 2 subunit sigma 1)
- CNOT4 (CCR4-NOT transcription complex subunit 4)
- PTK2 (protein tyrosine kinase 2)
- UBE2C (ubiquitin conjugating enzyme E2 C)
- SMARCA4 (SWI/SNF related BAF chromatin remodeling complex subunit ATPase 4)
- GADD45A (growth arrest and DNA damage inducible alpha)
- DR1 (down-regulator of transcription 1)
- NOP14-AS1 (NOP14 antisense RNA 1)
- FXYD5 (FXYD domain containing ion transport regulator 5)
- AGO2 (argonaute RISC catalytic component 2)
- ANO10 (anoctamin 10)
- ECEL1 (endothelin converting enzyme like 1)
- CDC45 (cell division cycle 45)

Down-regulated or lower (59):
GATA2, ZNF787, INF2, SKIC2, RUVBL1, HROB, ZNF783, PLK1, EIF1B, CAMK2B, ZNHIT2, LINC00574, ATP5MJ, CDH10, HGD, H2BC8, CUL9, PPARG, MFNG, PPP2R5B, HES1, ZNHIT3, TRAPPC3, ASAP2, FAM149B1,
GAL, LSR, PRY, ZSCAN16, S100A13, NUP62, MYO10, EPAS1, FFAR2, CX3CR1, HTR3A, ZSCAN12, FAM153A, KIR2DL1, HYAL4, ZYX, KAT7, AGK, MPP3, COL10A1, DBI, CHRNG, CD163, AMPD1, NUP133,
ZNF79, AMPD2, ZNHIT6, IL4R, TMCO1, EFCAB11, TBPL1, DDX4, EEF1A2

Gene set: CPC004 PC3 6H-mitomycin c-10.0
